AD-91-LE02_10uM
Homo sapiens, Harmonizome dataset NIBR DRUG-seq U2OS MoA Box Gene Expression Profiles

Dose=10uM, Felbamate, GABA(A) Receptor Modulators targeting GRIN2A, GRIN2B, GRIN3A (Novartis, 3331)

Link: https://pubchem.ncbi.nlm.nih.gov/compound/3331
Set type: drug perturbation
Association: gene-drug perturbation associations by differential expression of gene following drug perturbation
Measurement: gene expression by RNA-seq

Increased expression (6):
- MYL2 (myosin light chain 2)
- RPS18 (ribosomal protein S18)
- CST2 (cystatin SA)
- GNG5 (G protein subunit gamma 5)
- RPL18A (ribosomal protein L18a)
- PCOLCE (procollagen C-endopeptidase enhancer)

Decreased expression (7):
- FGF1 (fibroblast growth factor 1)
- ECI2 (enoyl-CoA delta isomerase 2)
- TAF1D (TATA-box binding protein associated factor, RNA polymerase I subunit D)
- LRRC23 (leucine rich repeat containing 23)
- HPCAL1 (hippocalcin like 1)
- NUP155 (nucleoporin 155)
- BEND7 (BEN domain containing 7)
